BRD-A18411371_2-[(chloroacetyl)(3-chlorophenyl)amino]-N-cyclohexyl-2-(4-methoxyphenyl)acetamide_A375_6.0_h_10.0_um
Homo sapiens, Harmonizome dataset LINCS L1000 CMAP Signatures of Differentially Expressed Genes for Small Molecules

Set type: small molecule perturbation
Association: gene-small molecule associations by differential expression of gene following small molecule perturbation
Measurement: gene expression by L1000 assay

Increased expression (79):
- 1060P11.3
- ABAT (4-aminobutyrate aminotransferase)
- ACKR3 (atypical chemokine receptor 3)
- ADIRF (adipogenesis regulatory factor)
- ALDOC (aldolase, fructose-bisphosphate C)
- ASS1 (argininosuccinate synthase 1)
- ATF3 (activating transcription factor 3)
- BAG3 (BAG cochaperone 3)
- BGN (biglycan)
- BHLHE40 (basic helix-loop-helix family member e40)
- BNIP3 (BCL2 interacting protein 3)
- BNIP3L (BCL2 interacting protein 3 like)
- BTG2 (BTG anti-proliferation factor 2)
- CCL20 (C-C motif chemokine ligand 20)
- CLDN7 (claudin 7)
- COL11A1 (collagen type XI alpha 1 chain)
- CTSB (cathepsin B)
- CXCL1 (C-X-C motif chemokine ligand 1)
- CXCL2 (C-X-C motif chemokine ligand 2)
- CXCL3 (C-X-C motif chemokine ligand 3)
- CXCL8 (C-X-C motif chemokine ligand 8)
- DDIT3 (DNA damage inducible transcript 3)
- DDIT4 (DNA damage inducible transcript 4)
- DNAJB1 (DnaJ heat shock protein family (Hsp40) member B1)
- DUSP1 (dual specificity phosphatase 1)
- EGR1 (early growth response 1)
- EIF1 (eukaryotic translation initiation factor 1)
- EPHX1 (epoxide hydrolase 1)
- FMOD (fibromodulin)
- FOLR1 (folate receptor alpha)
- FOS (Fos proto-oncogene, AP-1 transcription factor subunit)
- FOSB (FosB proto-oncogene, AP-1 transcription factor subunit)
- FTH1 (ferritin heavy chain 1)
- GAGE3
- GLUL (glutamate-ammonia ligase)
- H1-2 (H1.2 linker histone, cluster member)
- H2BC8 (H2B clustered histone 8)
- HDAC9 (histone deacetylase 9)
- HMOX1 (heme oxygenase 1)
- HSPA1A (heat shock protein family A (Hsp70) member 1A)
- HSPA6 (heat shock protein family A (Hsp70) member 6)
- ID4 (inhibitor of DNA binding 4)
- IGFBP5 (insulin like growth factor binding protein 5)
- IL1R1 (interleukin 1 receptor type 1)
- INHBA (inhibin subunit beta A)
- IQGAP1 (IQ motif containing GTPase activating protein 1)
- JUN (Jun proto-oncogene, AP-1 transcription factor subunit)
- JUNB (JunB proto-oncogene, AP-1 transcription factor subunit)
- JUP (junction plakoglobin)
- KLF4 (KLF transcription factor 4)
- KLHL24 (kelch like family member 24)
- MAP1A (microtubule associated protein 1A)
- MMP1 (matrix metallopeptidase 1)
- MMP3 (matrix metallopeptidase 3)
- MMP9 (matrix metallopeptidase 9)
- MXI1 (MAX interactor 1, dimerization protein)
- NDRG1 (N-myc downstream regulated 1)
- NR4A1 (nuclear receptor subfamily 4 group A member 1)
- NR4A2 (nuclear receptor subfamily 4 group A member 2)
- NUPR1 (nuclear protein 1, transcriptional regulator)
- PCCB (propionyl-CoA carboxylase subunit beta)
- PDGFRA (platelet derived growth factor receptor alpha)
- PER1 (period circadian regulator 1)
- PFKFB3 (6-phosphofructo-2-kinase/fructose-2,6-biphosphatase 3)
- RELB (RELB proto-oncogene, NF-kB subunit)
- RGCC (regulator of cell cycle)
- RGS16 (regulator of G protein signaling 16)
- SEL1L3 (SEL1L family member 3)
- SELE (selectin E)
- SERPINB2 (serpin family B member 2)
- SFN (stratifin)
- SLC2A3 (solute carrier family 2 member 3)
- SNX13 (sorting nexin 13)
- STC1 (stanniocalcin 1)
- SULF1 (sulfatase 1)
- TNFAIP3 (TNF alpha induced protein 3)
- UCHL1 (ubiquitin C-terminal hydrolase L1)
- VEGFA (vascular endothelial growth factor A)
- ZFP36 (ZFP36 zinc finger CCCH-type)

Decreased expression (52):
IMP3 TCN1 SPTSSA AP1S2 YME1L1 POLR2L HOXA10 CPB1 TLR4 DNAAF2 CEMIP2 MACF1 NPY TLCD3A NREP RPA3 PRPF4 NID1 IGHM AMD1 TLE1 LGALS1 SPARC TRIB2 LYPLA1
SLC39A6 TBC1D8 PLK1 FABP5 FXYD2 HOXA5 CD74 MTCL1 ANXA3 MREG PLAT TM4SF1 DAPK1 CRYBG1 SLC25A46 CBR3 TMX4 VCAN NEDD9 WWTR1 TGM2 CCNF COG2 YTHDF1 PROM1
FABP4 HLA-DRA
